Organism: Homo sapiens
Source: Harmonizome dataset LINCS L1000 CMAP CRISPR Knockout Consensus Signatures
Set type: gene perturbation
Association: gene-gene associations by differential expression of gene A following perturbation of gene B
Measurement: gene expression by L1000 assay

Increased expression (250):
ANPEP TMT1A FST PLAAT4 AMDHD2 KRT19 WASF1 PITX1 VTCN1 IGFBP1 NRGN LTF LOX SERPINF1 GAPDH FXYD2 SLC1A1 NPY PLOD2 KRT15 AHSG APOA1 DPP4 GSTM3 GCHFR
NPM3 SDC2 AKR7A2 EXOSC4 MMP11 SLC3A1 CXCL9 TMEM126B BTF3P11 CIB1 TCL1A ALB NUPR1 H1-2 LGR4 APOB CALD1 HS2ST1 DNMT3A LOXL1 APOA2 PCYT2 NHERF1 RAMP1 AFP
APOH APOM AMBP DYNLT1 PDCD10 HBZ GNG10 LIMD2 EFEMP1 RPA3 LGALS2 PCLAF HTRA1 ACAT2 CTSV DCK ALDH4A1 BAD CCNG2 SPTSSA OSBPL8 DCXR P3H2 NINJ2 SERPINE2
SERPINI1 GSTA1 PPP1CA S100A9 TBC1D9 FGFR3 XIC TM7SF2 POLR2L PKM AKR7A3 BBOX1 ACSL4 CITED2 ADK PRKAR2B POLR2D CHMP6 MAMLD1 TTR PPP1R3C RAD51AP1 PDGFC TIMP3 SERPINA1
APOBEC3G PLK1 RHOD MPC2 SC5D CDH16 VCAM1 RIDA CRYL1 TIMM22 GPN3 SMARCA1 LYL1 PPP1R1A SNX10 TYMS DEAF1 CA12 CTNNAL1 DCPH1 GTF2A2 CEL COMP ESPL1 FAAP100
POLE2 SERPINB2 CD40 CDKN2C S100A8 MAD2L1 RACGAP1 CNN3 NUSAP1 SCARB1 STMN1 APOC3 IDH2 SYNE3 VEGFB IFI30 MRPL12 TGFB1 MAN1A2 MEIS2 LYZ TACSTD2 PLAAT3 NFE2 MCUB
TWF1 LDOC1 CST6 SCP2 SLC37A4 GFUS TM4SF1 SNAP23 NUDT1 AQP5 TWF2 GAMT KRT7 NVL S100A2 SMYD3 IFT25 REXO2 ATP13A3 EVL ALDH1L1 ANXA4 GPX1 CAMP ANTKMT
F5 HOXC6 ABCD3 PXDN GCAT VPREB3 IL17RB KRT5 LRRC40 TK1 ITGB3BP MGAT2 CCL19 HPRT1 RASGRP1 FGG NSMF IPO13 ZNRD2 LAMB1 TMEM134 HMGN1 NMU GPX7 CAPN1
FASN CP SRP54 ECT2 GPR88 DUSP9 DEPP1 F2 NHS F3 FPGS IKZF1 NT5E KRT6B ELK3 DDAH1 AKT1 PAXIP1 SGK1 PTGER3 SLC25A22 RPL39L MACROH2A1 ORM1 TZMP1
FADS1 TEX30 KRT17 SERPINA6 EML3 HPN ASGR1 EPHB6 ASPH PTK2B PRDX4 TNC AP2S1 CBX3 CFI TMEM135 SLC6A8 COBLL1 CRLF1 ATP6V0E2 ARG2 RNF128 MACROD1 ZNF468 AMH

Decreased expression (250):
IFI27, SLC12A2, PUF60, GPM6B, CEACAM5, TM9SF3, NPIPB3, ATF3, CLIC5, S100P, IFI44L, NEBL, IFI6, USP7, AKAP12, TENT5A, LGALS3BP, CASP2, KLF5, CDH17, ZNF652, SLC26A2, SLC26A3, PADI2, TPBG,
PTPRN2, VWF, MYH11, SNX11, AKR1B10, APOLD1, SYNM, KLK6, MX1, EGR2, FABP4, FCGBP, TRIM36, RPS4Y1, GPM6A, CPA3, GPX2, TNFAIP3, ATP10B, FAM107A, ALCAM, C8orf33, KRT20, PLCB4, FAR2,
TCIM, TARP, IRS2, HSPB8, FGFR1, ACTG2, DACH1, NTRK2, NES, NRCAM, ABCG2, SLC7A11, TPD52, PRUNE2, KDM5D, KLF4, CRABP1, ATP1A2, CYP4B1, RNF125, EPHB2, EIF1AY, CD93, PDE4D, PCDH9,
NRN1, OAS2, CEACAM7, KCNJ2, HBB, PER2, RAB11FIP1, LAMP3, AUTS2, TAC1, A2M, JAG1, TRIM16, IGF1, UCHL1, COPA, EFNB2, ERAP2, HOMER1, TNNC1, CHGB, MBD1, COL14A1, CFD, TGFBI,
EGR1, TFF3, ZBTB38, CH25H, ACKR3, MID1, OAS1, GUSBP3, BHLHE41, ABCA8, TMEM100, COL4A6, EIF5A, CDKN1A, FABP7, CCN2, IER5, FGF13, NEDD9, LDB3, ADGRG2, HERC6, CD36, TCF7, ISG15,
EDNRB, CALCA, COL4A5, DYNC1LI2, GPRC5B, TYRP1, TUBB2A, ALDH5A1, AREG, TRMT2B, JAM3, BCL3, GALNT7, FBLN5, PIK3C2B, NDNF, RRBP1, OAS3, CYBB, ACTA1, LAMC2, RELB, COQ8A, THBD, HBEGF,
SELE, TSPAN31, AMPH, POPDC3, ATP9A, VEGFD, SRPX, FEM1C, HMBOX1, ZNF264, SPARCL1, ABLIM1, PLN, CD163, JARID2, RASSF2, ANK2, ACTC1, COG7, ALOX5AP, CLU, EGR3, IER2, LIF, ESRP1,
GPA33, BMP2, TADA2A, RNF167, NLGN4X, RRAGD, QKI, ATP8B1, SORBS1, AQP1, GAREM1, EML1, OXTR, CDH5, SPOCK2, EIF2S3, PDGFD, FIS1, BCAS1, INSR, SOBP, ZKSCAN1, OGA, GPRC5A, HERC5,
CEACAM6, DSTYK, TRPA1, PTCH1, RPS6KA2, OGN, HEATR1, PBX3, TMEM260, SPRY2, SCD5, DNMBP, PCSK5, RPH3AL, MCL1, POGK, ACKR1, AFF1, PTPRZ1, PSMD11, ENTPD1, DDX11, MYLK, NCAM1, HSPA2,
HEY1, CLCA1, WARS1, PODXL, FOXO3, POF1B, FBXW12, SP110, MTUS1, MYO1D, PRKCQ, RAPGEF2, NAP1L2, NR4A3, IL33R, TUBB2B, NIBAN1, HAUS2, REL, HNRNPL, ABCA12, COL1A1, PBX1, TACC1, TNFAIP2

Gene list: SIGLEC5
sialic acid binding Ig-like lectin 5. This gene encodes a member of the sialic acid-binding immunoglobulin-like lectin (Siglec) family. These cell surface lectins are characterized by structural motifs in the immunoglobulin (Ig)-like domains and sialic acid recognition sites in the first Ig V set domain. The encoded protein is a member of the CD33-related subset of Siglecs and inhibits the activation of several cell types including monocytes, macrophages and neutrophils. Binding of group B Streptococcus (GBS) to the encoded protein plays a role in GBS immune evasion. [provided by RefSeq, Feb 2012] (NCBI Entrez Gene Database, 8778)
Link: https://ncbi.nlm.nih.gov/gene/8778
